# CPC006 PC3 6H-dl-pdmp-64.0

Organism: Homo sapiens
Source: Enrichr library LINCS L1000 Chem Pert
Set type: genes differentially expressed after treatment with a drug or compound
Resource: https://clue.io/

Up-regulated or higher (53):
- COL1A1 (collagen type I alpha 1 chain)
- CCR9 (C-C motif chemokine receptor 9)
- GBE1 (1,4-alpha-glucan branching enzyme 1)
- DSG2 (desmoglein 2)
- NOS3 (nitric oxide synthase 3)
- CDH3 (cadherin 3)
- CASP10 (caspase 10)
- HFE (homeostatic iron regulator)
- RMC1 (regulator of MON1-CCZ1)
- AKR1A1 (aldo-keto reductase family 1 member A1)
- ATAD2 (ATPase family AAA domain containing 2)
- ENSA (endosulfine alpha)
- CACYBP (calcyclin binding protein)
- MAIP1 (matrix AAA peptidase interacting protein 1)
- STX1A (syntaxin 1A)
- ADCY2 (adenylate cyclase 2)
- ATP2A3 (ATPase sarcoplasmic/endoplasmic reticulum Ca2+ transporting 3)
- ADH5 (alcohol dehydrogenase 5 (class III), chi polypeptide)
- ERLIN1 (ER lipid raft associated 1)
- NOTCH1 (notch receptor 1)
- NPM1 (nucleophosmin 1)
- PTK2B (protein tyrosine kinase 2 beta)
- DENR (density regulated re-initiation and release factor)
- SNCA (synuclein alpha)
- DR1 (down-regulator of transcription 1)
- UBE2C (ubiquitin conjugating enzyme E2 C)
- APEH (acylaminoacyl-peptide hydrolase)
- VAV3 (vav guanine nucleotide exchange factor 3)
- AMZ2 (archaelysin family metallopeptidase 2)
- ATP6V0C (ATPase H+ transporting V0 subunit c)
- G3BP2 (G3BP stress granule assembly factor 2)
- HSD17B11 (hydroxysteroid 17-beta dehydrogenase 11)
- CA4 (carbonic anhydrase 4)
- CEP76 (centrosomal protein 76)
- ZWINT (ZW10 interacting kinetochore protein)
- ITIH3 (inter-alpha-trypsin inhibitor heavy chain 3)
- JUN (Jun proto-oncogene, AP-1 transcription factor subunit)
- CBFA2T2 (CBFA2/RUNX1 partner transcriptional co-repressor 2)
- BMP15 (bone morphogenetic protein 15)
- XK (X-linked Kx blood group antigen, Kell and VPS13A binding protein)
- BBX (BBX high mobility group box domain containing)
- DPYSL3 (dihydropyrimidinase like 3)
- MNAT1 (MNAT1 component of CDK activating kinase)
- BNC2 (basonuclin zinc finger protein 2)
- ATXN2L (ataxin 2 like)
- C5 (complement C5)
- AKIRIN2-AS1
- ASRGL1 (asparaginase and isoaspartyl peptidase 1)
- C2CD5 (C2 calcium dependent domain containing 5)
- ATP9A (ATPase phospholipid transporting 9A)
- CCND1 (cyclin D1)
- APOE (apolipoprotein E)
- EPOR (erythropoietin receptor)

Down-regulated or lower (16):
ATP6V0E1, CCDC30, BIRC5, TMEM230, HLA-DRA, ETS1, ATP2B2, LPGAT1, ENPP1, KCND3, CDC14B, APMAP, STAT5B, HAVCR1, USP6NL, DTNA
